Gene list: Genes Up-Regulated In Expression In SA01 Vs VUB03 hESCs GSE7179
Species: Mus musculus
Database: Enrichr library HDSigDB Mouse 2021
Study: GSE7179
Set type: gene signatures collected for Huntington's disease research
Resource: https://www.hdinhd.org/

Genes (130):
Cpt1c, Acp6, Rgmb, Cadm1, Tmem45a, Zfx, Elp5, Nr2f1, Tmem100, Itpr1, Cadm2, Dok5, Snapc3, Yeats2, Aldoa, Slc25a36, Thnsl1, Zbtb20, Nlrp2, Eif1ax, Hnrnpu, Grk5, Hk2, Strn, Rpl31,
Kdm5d, Insig2, Tanc2, Tob1, Camk1d, Btg1, Tgfbr3, Ticam2, Rps4x, Ankle1, Abcb6, Nucks1, Ddb2, Meis1, Rbms1, Sry, Eif5a, Tspyl5, Chst11, Mbd4, Tfpi, Macroh2a1, Dpf2, Ripk4, Usp9y,
Psph, Ada, Kdm5c, Fut8, Nek11, Gbe1, Uty, Kdm6a, Prep, Hilpda, Chchd2, Pafah1b1, Pcyox1, Kdm3a, Fam13a, Rbms3, Wdr27, Frmd4a, Ebf3, Slc16a3, Zgrf1, Pkib, Spag4, Narf, Xpr1,
Pfkfb4, Heatr1, Ddx3y, Wdr17, Trim61, Ybey, Slc2a1, Ebf1, Ppfia4, Col11a1, Bnip3l, Gatad2b, Ttc14, Kctd12, Brwd3, Mrm3, Psmd5, Agap1, Sema3f, Rbm25, Nova1, Bend5, Serpini1, Mllt3, Cxcl14,
Eno3, Pttg1ip, Ddx17, Ankrd37, Fam117b, Psme2, Crybb2, Usp9x, Itgb1bp1, Pih1d1, Slc1a6, Ppp1r9a, Rlf, Trim9, Egln3, Vwde, Gstt1, Shank2, Slc36a1, Nr2f2, Rbm46, Fth1, Klf3, Adgrl3, Pdk2,
Nfat5, Nr1i2, Ddx3x, Foxn3, Tmed7
